Gene set: multiple myeloma DOID-9538 human GSE36474 sample 707
Species: Homo sapiens
Database: Enrichr library Disease Perturbations from GEO
Study: GSE36474
Set type: genes differentially expressed in disease samples or models against controls
Resource: http://www.ncbi.nlm.nih.gov/geo/

Up-regulated or higher (262):
ABCA1, ACOT13, ADAMTS15, ADM, AKAP12, AKR1B10, AKR1C3, ALDH1A3, ANGPTL1, ANGPTL4, ANK3, ANOS1, APELA, APOL1, ARHGEF3, ARMC9, BEX1, BEX4, BST1, BST2, BTN3A3, CARMN, CCL2, CCL5, CCN3,
CCN5, CCNG1, CD302, CD36, CDH6, CEBPD, CEMIP, CES1, CFH, CFHR1, CFI, CHCHD10, CLDN11, CLEC3B, CMTM8, CNIH3, COLEC12, CRISPLD1, CSTA, CTSK, CXCL1, CXCL12, CYB561A3, DCLK1, DDIT3,
DDX60, DEPTOR, DHRS3, DNM3OS, DPP4, DTX3L, DUSP2, EBF2, EDNRA, EN1, ENDOD1, EPHX1, ERAP2, ERMN, EVI2A, F2R, F2RL1, F2RL2, FAM162B, FAM43A, FBLN7, FBXO6, FDXR, FGD4, FLRT3,
FMO3, FOXQ1, G6PD, GABRE, GATA6, GBP1, GBP2, GDF5, GEM, GFRA1, GHR, GLMP, GLT8D2, GPNMB, GPRASP2, GPX3, GPX7, GREM1, GULP1, H1-2, H2AC6, H2BC12L, HEPH, HERC5, HGF,
HLA-DMA, HLA-DPA1, HMCN1, HOXA5, HOXB-AS3, HSPB6, ID2B, IFI27, IFI30, IFI35, IFI44, IFI44L, IFI6, IFIT1, IFIT2, IFIT3, IFITM1, IL17D, INAFM2, IRF7, IRF9, ISG15, JAM2, JCAD, KANSL1-AS1,
KCNE4, KCNJ2, KCTD12, KRT18, LAMB1, LINC01085, LINC02381, LMO2, LOC100132891, LOC100505880, LOC100506966, LOC100507376, LOC100507516, LOC100507557, LOC220729, LRRC17, LRRC32, LRRK1, LXN, LY6E, LYPD1, LYPD6B, LYPLAL1, MAB21L1, MAB21L2,
MAN1C1, MEST, MGARP, MOXD1, MROCKI, MX1, MX2, MYO1E, NAP1L3, NBEA, NDNF, NDP, NEXN, NLGN1, NMRAL2P, NQO1, NR2F2, NRN1, OASL, OLFML1, OLFML2B, OSR1, OSR2, OXTR, PAMR1,
PAPPA, PARP9, PCDH10, PCDHB16, PCDHB2, PIR, PLA2G4A, PLAAT4, PLPPR4, PNPLA3, POPDC3, PRICKLE1, PRSS12, PRSS35, PSD3, PSMB10, PSMB8, PSMB9, PTGFRN, PTGIS, PYCARD, QPCT, RARRES1, RASD1, RBM24,
RCAN2, RGL1, RGS18, RGS4, RIGI, RNF150, RSPO3, RTP4, SAMD9, SECTM1, SEMA5A, SERTAD4, SERTAD4-AS1, SFTA1P, SH3RF3, SLC12A8, SLC16A4, SLC24A3, SLC2A12, SLC40A1, SMIM43, SNAI2, SNHG19, SNORD123, SOX9,
SRPX, STAT1, STEAP2, SUGCT, SULF2, TBCK, TCEAL7, TFPI, TGFBR3, TGM2, TKT, TLR3, TMEM119, TMEM130, TMEM140, TMEM187, TMEM200A, TMEM35A, TMTC1, TNFAIP6, TNFSF13B, TPD52L1, TRANK1, TRIM22, UBE2L6,
UBE2QL1, USP18, VIT, VSIR, XAF1, XG, XIST, ZBED5-AS1, ZNF423, ZNF667-AS1, ZNF880, ZNF883

Down-regulated or lower (338):
ACTC1, ACTG2, ADAMTS6, ADGRL4, AGT, ALYREF, AMIGO2, ANKRD28, ANLN, APCDD1L, APOBEC3B, ARHGAP11A, ASF1B, ASPM, ATAD2, AURKA, AURKB, BARD1, BIRC5, BLM, BORA, BRCA1, BRCA2, BRIP1, BUB1B,
C4orf46, C5orf34, CALB2, CBX5, CCDC15, CCDC68, CCNA2, CCNB1, CCNE2, CD24, CDC20, CDC25B, CDC45, CDC6, CDC7, CDCA2, CDCA3, CDCA4, CDCA5, CDCA7, CDCA8, CDK1, CDK2, CDKN3, CDT1,
CENPA, CENPE, CENPF, CENPH, CENPK, CENPL, CENPM, CENPN, CENPQ, CENPU, CENPW, CEP55, CFD, CIP2A, CKAP2, CKAP2L, CKS1B, CKS2, CNN1, COL11A1, COL15A1, COL8A2, COMP, CRIP2, CRYBB2,
CSF2RB, CYTL1, DBF4, DCK, DDIAS, DDX39A, DDX3Y, DEK, DEPDC1, DEPDC1B, DHFR, DIRAS3, DKFZP586B0319, DKFZP586I1420, DLGAP5, DNA2, DNAJC9, DNMT1, DONSON, DSN1, DTL, DUSP6, E2F8, ECT2, EGR1,
EGR2, EID3, EIF1AY, EIF5A, EME1, EMX2, EMX2OS, ENPP1, EPR1, ERCC6L, ERFE, ESPL1, EVA1A, EXO1, EZH2, EZR, FABP5, FANCG, FANCI, FBXO5, FEN1, FIGNL1, FIRRM, FLG, FNDC1,
FOS, FOSB, FOXM1, GAS2L3, GBP3, GEN1, GINS1, GINS3, GMNN, GPSM2, GSTT2, GTSE1, H2AZ1, H4C3, HAS1, HAUS3, HELLS, HJURP, HMMR, HOMER2, HOXA9, HOXC10, HOXC9, HRCT1, HSD3B7,
HYLS1, IGFBP2, IGHG2, IL11, IL13RA2, INHBB, ITGA3, ITGA6, JUN, KCNMA1, KDM5D, KIF11, KIF14, KIF15, KIF18A, KIF18B, KIF20A, KIF22, KIF23, KIF2C, KIF4A, KLF6, KNL1, KNTC1, KPNA2,
KRT14, KRT16, KRT33A, KRT34, KRT81, KRTAP2-3, LINC00968, LMNB1, LOC100190986, LOC100288693, LOC100288985, LOXL1-AS1, MAD2L1, MALL, MASTL, MCM10, MCM2, MCM3, MCM4, MCM5, MCM7, MCM8, MEG8, MELK, MGME1,
MIS18A, MIS18BP1, MKI67, MMP3, MND1, MTFR2, MYBL1, MYBL2, NCAPD2, NCAPD3, NCAPG, NCAPG2, NCAPH, NCEH1, NDC80, NEIL3, NEK2, NEK7, NEMP1, NEURL1B, NFKBIZ, NLGN4Y, NR4A2, NRG1, NSD2,
NUF2, NUSAP1, OIP5, ORC6, PAX8-AS1, PBK, PCDH19, PCLAF, PCNA, PCSK1, PEG10, PENK, PIMREG, PITPNM3, PLEC, PLK1, PLK4, PLP2, PLPP4, PNMA8A, PNP, POC1A, PODXL, POLA1, POLE2,
POLQ, PPP1R14C, PRC1, PRG4, PRIM1, PRKX, PRKY, PRL, PRPS1, PRR11, PSRC1, PTGDS, PTGS1, PTGS2, PTPN20, PTTG1, RAB3B, RACGAP1, RAD51, RAD51AP1, RASA1, RASA4, RCAN1, RFC2, RFC3,
RFC4, RFC5, RFWD3, RGMB, RMI2, RNASEH2A, RPL39L, RPS4Y1, RRM1, RRM2, RUMY4, SAC3D1, SACK1D, SASS6, SFRP1, SGO2, SHCBP1, SHOX, SKA1, SKA3, SMC2, SMC4, SNORD114-3, SPAG5, SPC24,
SPC25, SPDL1, SPIN4, SPRY2, STIL, TACC3, TCF19, TENM2, TFPI2, THAP10, TK1, TM4SF20, TMEM100, TMEM158, TMPO, TNC, TOP2A, TPD52, TPX2, TRIM59, TRIP13, TTK, TTTY15, TXLNGY, TYMS,
UAP1, UBE2C, UBE2S, UBE2T, UHRF1, USP1, USP9Y, VRK1, WNT5B, ZFPM2, ZNF367, ZWILCH, ZWINT
